# LJP006 HCC515 24H-dasatinib-10

Organism: Homo sapiens
Source: Enrichr library LINCS L1000 Chem Pert
Set type: genes differentially expressed after treatment with a drug or compound
Resource: https://clue.io/

Up-regulated or higher (139):
- AARS1 (alanyl-tRNA synthetase 1)
- ABAT (4-aminobutyrate aminotransferase)
- AKR1C1 (aldo-keto reductase family 1 member C1)
- AKR1C2 (aldo-keto reductase family 1 member C2)
- ALDH3B1 (aldehyde dehydrogenase 3 family member B1)
- AQP3 (aquaporin 3 (Gill blood group))
- ASAH1 (N-acylsphingosine amidohydrolase 1)
- ASCL1 (achaete-scute family bHLH transcription factor 1)
- ASNS (asparagine synthetase (glutamine-hydrolyzing))
- ASS1 (argininosuccinate synthase 1)
- ATF4 (activating transcription factor 4)
- ATRX (ATRX chromatin remodeler)
- C1RL (complement C1r subcomponent like)
- C1S (complement C1s)
- C3 (complement C3)
- C5 (complement C5)
- CAPN1 (calpain 1)
- CARS1 (cysteinyl-tRNA synthetase 1)
- CAT (catalase)
- CBS (cystathionine beta-synthase)
- CCNG2 (cyclin G2)
- CCPG1 (cell cycle progression 1)
- CD46 (CD46 molecule)
- CDK5RAP3 (CDK5 regulatory subunit associated protein 3)
- CEACAM6 (CEA cell adhesion molecule 6)
- CEBPD (CCAAT enhancer binding protein delta)
- CFB (complement factor B)
- CFD (complement factor D)
- CHAC1 (ChaC glutathione specific gamma-glutamylcyclotransferase 1)
- CLDN10 (claudin 10)
- CPD (carboxypeptidase D)
- CPE (carboxypeptidase E)
- CPS1 (carbamoyl-phosphate synthase 1)
- CTH (cystathionine gamma-lyase)
- CYP4B1 (cytochrome P450 family 4 subfamily B member 1)
- DAPK1 (death associated protein kinase 1)
- DDX17 (DEAD-box helicase 17)
- DEFB1 (defensin beta 1)
- DPP4 (dipeptidyl peptidase 4)
- DSP (desmoplakin)
- ELF3 (E74 like ETS transcription factor 3)
- EPHX1 (epoxide hydrolase 1)
- FGA (fibrinogen alpha chain)
- FGB (fibrinogen beta chain)
- FGG (fibrinogen gamma chain)
- FGL1 (fibrinogen like 1)
- FOXO4 (forkhead box O4)
- FTH1 (ferritin heavy chain 1)
- GABARAPL1 (GABA type A receptor associated protein like 1)
- GARS1 (glycyl-tRNA synthetase 1)
- GATAD1 (GATA zinc finger domain containing 1)
- GLUL (glutamate-ammonia ligase)
- GOLGA8A (golgin A8 family member A)
- GOLGA8B (golgin A8 family member B)
- GOLGA8H (golgin A8 family member H)
- GOLPH3L (golgi phosphoprotein 3 like)
- GUSBP3 (GUSB pseudogene 3)
- H2AC6 (H2A clustered histone 6)
- H2BC5 (H2B clustered histone 5)
- HDLBP (high density lipoprotein binding protein)
- HERPUD1 (homocysteine inducible ER protein with ubiquitin like domain 1)
- HMGCS1 (3-hydroxy-3-methylglutaryl-CoA synthase 1)
- HSP90B1 (heat shock protein 90 beta family member 1)
- IDH1 (isocitrate dehydrogenase (NADP(+)) 1)
- IFIT1 (interferon induced protein with tetratricopeptide repeats 1)
- KAZN (kazrin, periplakin interacting protein)
- KRT4 (keratin 4)
- KRT7 (keratin 7)
- LAMP2 (lysosome associated membrane protein 2)
- LCN2 (lipocalin 2)
- LGALS3 (galectin 3)
- LOC399491
- MPPED2 (metallophosphoesterase domain containing 2)
- MSMO1 (methylsterol monooxygenase 1)
- MUC1 (mucin 1, cell surface associated)
- N4BP2L2 (NEDD4 binding protein 2 like 2)
- NEAT1 (nuclear paraspeckle assembly transcript 1)
- NFE2L1 (NFE2 like bZIP transcription factor 1)
- NFIL3 (nuclear factor, interleukin 3 regulated)
- NPIPA1 (nuclear pore complex interacting protein family member A1)
- NPIPB3 (nuclear pore complex interacting protein family member B3)
- NR3C1 (nuclear receptor subfamily 3 group C member 1)
- NUPR1 (nuclear protein 1, transcriptional regulator)
- OGT (O-linked N-acetylglucosamine (GlcNAc) transferase)
- PCK2 (phosphoenolpyruvate carboxykinase 2, mitochondrial)
- PDIA3 (protein disulfide isomerase family A member 3)
- PDZK1IP1 (PDZK1 interacting protein 1)
- PEG3 (paternally expressed 3)
- PHGDH (phosphoglycerate dehydrogenase)
- PKD1P1 (polycystin 1, transient receptor potential channel interacting pseudogene 1)
- PNISR (PNN interacting serine and arginine rich protein)
- PPL (periplakin)
- PPP1R3C (protein phosphatase 1 regulatory subunit 3C)
- PROM1 (prominin 1)
- PSAT1 (phosphoserine aminotransferase 1)
- PTGIS (prostaglandin I2 synthase)
- PYCR1 (pyrroline-5-carboxylate reductase 1)
- RAB11FIP1 (RAB11 family interacting protein 1)
- RARRES1 (retinoic acid receptor responder 1)
- RBM47 (RNA binding motif protein 47)
- RPS4Y1 (ribosomal protein S4 Y-linked 1)
- RSRP1 (arginine and serine rich protein 1)
- S100A8 (S100 calcium binding protein A8)
- S100P (S100 calcium binding protein P)
- SAT1 (spermidine/spermine N1-acetyltransferase 1)
- SC5D (sterol-C5-desaturase)
- SCD (stearoyl-CoA desaturase)
- SCNN1A (sodium channel epithelial 1 subunit alpha)
- SCPEP1 (serine carboxypeptidase 1)
- SERINC3 (serine incorporator 3)
- SH3YL1 (SH3 and SYLF domain containing 1)
- SKAP2 (src kinase associated phosphoprotein 2)
- SLC25A37 (solute carrier family 25 member 37)
- SLC7A11 (solute carrier family 7 member 11)
- SLPI (secretory leukocyte peptidase inhibitor)
- SNHG32 (small nucleolar RNA host gene 32)
- SPP1 (secreted phosphoprotein 1)
- STC2 (stanniocalcin 2)
- SULT1A1 (sulfotransferase family 1A member 1)
- SYT17 (synaptotagmin 17)
- TALDO1 (transaldolase 1)
- THBS2 (thrombospondin 2)
- TMC5 (transmembrane channel like 5)
- TNFAIP2 (TNF alpha induced protein 2)
- TOM1L1 (target of myb1 like 1 membrane trafficking protein)
- TOX3 (TOX high mobility group box family member 3)
- TPP1 (tripeptidyl peptidase 1)
- TRAK2 (trafficking kinesin protein 2)
- TRIM29 (tripartite motif containing 29)
- TSC22D3 (TSC22 domain family member 3)
- USP34 (ubiquitin specific peptidase 34)
- VAT1 (vesicle amine transport 1)
- VDAC1 (voltage dependent anion channel 1)
- VTCN1 (V-set domain containing T cell activation inhibitor 1)
- WDR19 (WD repeat domain 19)
- XBP1 (X-box binding protein 1)
- YBX3 (Y-box binding protein 3)
- ZKSCAN1 (zinc finger with KRAB and SCAN domains 1)
- ZNF91 (zinc finger protein 91)

Down-regulated or lower (123):
FEN1 TNC GMNN ZWINT RACGAP1 MYC KIF11 FANCI MAD2L1 MCM2 ATAD2 LIG1 FJX1 EZH2 CDK1 MCM3 CDK2 GGH SIVA1 H2AZ1 TPX2 PRKD3 MCM5 PBK TUBA4A
CENPU MCM4 FXYD5 CDC6 PFKFB3 PLK1 EPHB2 CAVIN1 DNMT1 PHLDA2 BUB1B RFC3 RAMP1 BIRC5 GINS1 NETO2 SPRY2 BUB1 CCL2 APOBEC3B CALM1 TIMELESS ASF1B MMP12 TYMS
DLGAP5 SPC25 TGFBI SMC2 AURKB NCAPH TOP2A RPA2 CEP55 NCAPG MKI67 GPER1 RAD51AP1 MCM6 DNAJC9 CKS2 WNT5A POLE2 POLD1 PRC1 GBP1 NRG1 PLOD2 MYBL2 KIF23
MCM10 PMP22 C3orf52 CDCA4 CALML5 RFC4 DTL TFRC PCLAF VRK1 EIF4E CNN3 MELK CCN1 TRIP13 CXCL1 RRM2 NDC80 NELL2 CCND1 CLCA1 TIAM1 ECT2 PCNA IL1R2
STK17A CCNE2 CARD10 CKS1B DKK1 CD27 PLAT CDC25A CCNA2 RFC5 ANP32E SRSF7 SHCBP1 PRIM1 MGLL GINS2 SUV39H1 FOSL1 NT5E CENPA EXO1 RFC2 JUN
